L-13
Homo sapiens, Enrichr library LINCS L1000 Chem Pert Consensus Sigs

Set type: genes differentially expressed after treatment with a drug or compound
Resource: https://maayanlab.cloud/sigcom-lincs/#/Download

Up-regulated or higher (246):
OXTR, GRB14, TUT4, TOR4A, SMARCA1, CHL1, SFN, MARCKSL1, SCEL, FGR, SLC67A1, WAC, PLEK2, JADE2, MTPAP, COQ8A, SIRT3, FMO3, ATP5F1C, ACSL5, ADGRG6, ACP5, TREM1, ACSM3, RNASE6,
ZNF117, CXCL9, SLC7A7, PRKCQ, CD83, MICALL1, TCL1A, CPM, HMGCS2, S100A8, FDX1, SERPINH1, SPRR2B, GNAI1, PITX1, UGT2B28, GLO1, TBX3, ATP6V1D, DNAJA1, KRT10, NEBL, KRT81, LY6D, CD163,
PRKD1, TYRP1, SLC46A3, NUP85, CRISP3, IL27RA, SLC2A5, LEF1, NUSAP1, S100A9, RAB13, CCL18, HPGD, CPVL, CRCT1, ALDH3A2, DNASE1L3, GPX3, CGGBP1, AGTR1, RETREG3, ADA2, TNFSF10, CEP57, MS4A1,
THYN1, TMEM135, PCDH9, TNS3, RPN2, CHST15, CYP27A1, CYBB, IDI1, OLR1, KRT5, MAL, CES1, YWHAZ, SERINC3, SERPINB5, PUF60, TIMP4, PARD3, DCLRE1C, CXCL10, TMEM223, PLAC8, CAPG, MAGEA3,
IFITM1, COCH, TNFAIP3, ID1, ADGRG1, ZNF586, APOC1, KRT18, LAMP3, PRDX6, MT2A, ALCAM, SLC16A5, RALB, MAGEA12, SPRR1B, S100A2, TSPAN8, APOA1, CLIC5, CYP4B1, ZSCAN18, PON3, RUBCNL, CDH2,
PDZK1, COL4A3, TIMM9, CHIT1, RHOH, PLCL1, MAGEA6, AMIGO2, HSPA8, PMEL, NR1H3, SERPINB9, FADS1, OPTN, BASP1, ANG, ALDH2, S100A7, PDGFRA, GNAS, SLC1A1, MEF2C, CEACAM6, ZNF43, COLEC11,
AIF1, IL6ST, HSD11B1, NMU, ANXA1, GOLM1, SELENOP, OPHN1, SLC38A2, CD40, MRPS16, PDIA3, SLCO2B1, SCARB2, SRC, SLC47A1, ALG8, SPRR3, CD99, GJA1, FGFR3, TBC1D9, EMC7, SPINT2, TUBB2A,
DHCR24, ANXA11, FGG, GANAB, CCL4, PI3, COMMD3, ABHD6, TACSTD2, YME1L1, HACD1, BST2, SELL, CD200, AZIN1, LGALS2, KRT6A, TRMT112, SGPL1, FERMT1, TNNT1, MALL, ARHGAP12, ANXA3, TRMT5,
HSPA5, TTC17, SERPINB3, GLB1L2, HS3ST1, ID3, NEU1, ARG1, POLR2G, MARCKS, ZNF587, ALDH3A1, PDIA6, GDI2, AKT3, SCN3A, IGFBP4, PTX3, DHTKD1, SPRR1A, HACD3, MLLT10, TDO2, ALDH1A1, NBR1,
CYP4F3, SORBS3, AADAC, HSP90B1, CTSB, TF, ATF3, KRT1, SLC27A2, BANK1, TAF7, LCP1, SERPINA1, RBM39, CANX, TFDP2, SLC39A4, MSMB, SLPI, MSRB2, SEPHS1

Down-regulated or lower (248):
ABHD17A, ACKR3, ACTG2, ADAM9, ADAMTS1, ADARB1, ADCY9, ADO, AGAP1, AGR2, AK1, AK4, AKAP12, AKAP8L, ALDH4A1, AP1S1, APOL1, ARID5B, ARMCX1, ASPN, ASS1, AUTS2, BCAP29, BNIP2, CACNA2D3,
CADM1, CALD1, CAPZA2, CAV1, CBLL1, CBX6, CCN3, CD9, CD93, CDC42EP3, CDK17, CEACAM7, CHCHD3, CHRDL1, CHST1, CITED2, CLDN5, CNN1, CNOT4, COG5, COL14A1, COMP, COX7A1, CRABP1, CRIP2,
CRYAB, CX3CR1, CXCL14, CYP1B1, DCLK1, DEGS1, DES, DLC1, DLD, DLX2, DST, E2F2, EDN1, EEF1A2, EFEMP1, ELF5, ENC1, ENOPH1, EPS8, ESR1, FAM117A, FAM3C, FGF13, FHL2, FIS1,
FKBP14, FNDC3B, FRY, FRZB, GALNT1, GALNT11, GEM, GLIPR1, GMDS, GNAL, GOLGA8H, GPER1, GPNMB, GPR137B, GREM1, GSN, HAT1, HDAC9, HK2, HMG20B, HMGCS1, HMOX2, HOXC10, HSPA13, HSPB8,
IFRD2, IGF2BP3, IGFBP2, IGFBP3, INA, ING3, ITGA6, ITM2A, JCHAIN, KCNMB1, KIAA0930, KLHL21, KRAS, LAMA3, LAMP5, LPCAT1, LYPLA1, LYST, MAB21L2, MAD1L1, MAOA, MAOB, MAST2, MATN2, MBP,
MFAP4, MFAP5, MGP, MIA, MMP7, MYBL1, MYH11, MYLK, NBEAL2, NCK1, NDUFA5, NEDD9, NEFM, NFAT5, NR3C1, NRCAM, NTRK2, NUDT11, NUPR1, NVL, OGN, OLA1, OLFM4, ORC5, OSR2,
PALLD, PDGFRL, PDLIM4, PENK, PER2, PFKL, PGAM1, PHTF2, PIK3R1, PITPNC1, PKM, PLCB1, PLEKHM1, PLN, PLS3, PLTP, PMP22, PPP1R1A, PPP1R3C, PRDX2, PRKACB, PRKAR2B, PRUNE2, PSMD6, PTGER4,
PTHLH, PTN, PUS7, PYCARD, QSOX1, RAB40B, RAB9A, RAMP1, RAP1A, RAP2A, REEP1, REG1A, RGS2, RGS3, RGS5, RHOB, RNF167, RNH1, RP2, RPS6KA5, RTN2, S100A11, SACS, SAMSN1, SASH1,
SCG2, SCG5, SCRG1, SDC2, SERPINI1, SFRP1, SFRP4, SLC29A1, SLC38A1, SLC39A8, SLIT2, SMTN, SNAP25, SNRK, SORBS2, STK17A, STK26, SYBU, SYNJ2, SYNM, SYT1, TAC1, TAGLN, TENM3, TFF3,
TGFBR3, THAP11, THBS1, THBS4, TMEM47, TMPRSS3, TNC, TPM1, TRPM4, TXNDC9, UGT2B17, VAMP1, VDAC1, VEGFA, VPS37B, VTCN1, WASL, WDR7, WDTC1, WWTR1, XYLT1, ZNF267, ZYX
